SGO1
Homo sapiens, Harmonizome dataset CM4AI KOLF21J CRISPRi Gene Perturbation Atlas

Set type: gene perturbation
Association: gene-gene perturbation associations by differential expression of gene A following perturbation of gene B
Measurement: gene expression by RNA-seq

Increased expression (335):
PDE1C, IFI16, LURAP1L, ZC2HC1C, CHRNA3, RAB40B, TRIM38, CLSTN2, CCDC22, PCDHB16, HEYL, BLOC1S3, TNN, DLL1, TMEM204, C22orf23, JSRP1, LOC102723564, ZNF547, CD200R1L, PRICKLE3, SARAF, PF4, TRPM8, ZEB2,
GDF5, PLGLB1, MPIG6B, ZNF554, TTC22, ZNF177, TRDN, IL6R, ALDH1L1, TMEM54, ANKRD44, CPNE5, BCL3, CD177, CFAP77, RGN, MST1, PCDHA11, FTCD, AKAP6, TMEM74B, SH3RF2, ECE2, RHBDL2, ARMCX2,
ZNF680, UQCRHL, CEP170, CILP2, ATP6V0E1, SLC22A16, PLVAP, PLEKHG7, SYCP1, ADCYAP1R1, GRHL3, NR1H4, TXLNB, CFHR3, BNIPL, KCNJ4, PAX7, SLC16A8, EPHX4, CORO1A, HSD3B7, LILRB5, COL8A2, SFXN3, GYPE,
MID2, TAL2, SLC39A4, ADGB, ARSI, TDRD5, AADACL3, TMEM177, SLC26A3, A4GALT, THAP10, NCMAP, HCRTR1, TEX13B, UGT1A8, ATG9B, DGAT2L6, CYB561D1, KLRD1, HES7, CCNB3, MRPL53, FCGBP, OR2AG1, RGPD8,
SPATA31H1, ERVW-1, BGN, RIPK4, SPI1, FMO1, PDC, SLC2A7, RSPH4A, BATF3, TPP2, IGSF22, RAB36, ABHD14B, ZNF705D, OR1R1, LEKR1, TTLL13, PPP1R2B, MATCAP2, SPEGNB, CPNE8-AS1, CSP2, LINC02762, CIMAP1B,
LOC124902694, CCDC200, CFAP299, FNDC11, GARIN1A, CFAP157, GARIN5A, CRACDL, DNAAF8, MINAR1, CBLIF, MRPS33, SDR16C5, NR1I3, GAS1, DAO, FOSL2, TSGA10IP, COX6B2, TLE2, PTPRB, SVEP1, PRB2, LRFN2, PCDHA6,
TMEM229A, DDX47, ZNF597, PTPRR, ATP12A, TMEM237, HCN3, PRG4, FAM131C, SAMD10, HIVEP3, ABHD12, MPPED1, SPAG4, SCART1, TCF24, RUNX3, EID3, MIA, TPTE, TFEC, CGREF1, KCNAB1, ARHGDIG, GP1BA,
MEGF10-DT, ABL1, NPHS2, HTR1A, CDH15, APOC2, NDNF, FAM209B, ENTPD8, PCDHGA8, LYL1, TEKT3, PCDH17, SSC5D, CNGB3, DUOX1, DCLK2, CTAGE1, ZNF365, DACT3, ACOX2, PALMD, ARHGAP20, GAGE10, MR1,
ERICH1, ERICH6, MYO3B, DHX9, DNAH10, CEBPA, EFCAB8, PRSS3, PDZRN4, GTF2A1L, PROK2, MOBP, C3orf62, NAT2, AOC2, ABI3, SHANK1, ADAM18, ADAM12, C10orf105, PACRG, CCDC78, NPY2R, LIF, LTN1,
CCDC170, DCX, FLRT3, RGS2, ZNF843, PTH2R, PRPH, ITGA11, IGSF3, ARL13A, RASL11B, ACSBG2, HTR1D, B4GALNT1, VAV1, TYMP, B9D2, OR4D1, NCR1, UPK1B, MPZL2, RPS6KA1, C1orf35, PCDHGA11, HIGD1C,
RHOV, PSD4, CD38, ICAM5, POPDC2, OR14A2, IL17B, LANCL1, NTNG2, TAS2R42, BCAP31, PROM2, MIXL1, DDX54, GPR183, FAM229A, PHYHIPL, C16orf86, KYNU, YY2, HLA-DRB1, AVP, HMX3, RGPD3, GPAT2,
PMCH, AARS2, PLA2G15, SHBG, ANXA2, SGSH, RORC, TSPAN10, ITPKA, TMSB10, LGR5, NOS1, ANKRD33, ZC3H3, FGF16, USP30, PLGLB2, TOMM40L, TSKS, CARD9, SLX1A, ANKRD37, TGM4, PLA2G4A, OR3A2,
PLA2G4D, MFNG, ABCD1, WDR41, DAG1, MRPL11, FGD5, ICE1, FUS, DIPK2A, ADCY5, GABRA5, TMEM41B, UNC119, MIA3, ZYG11B, ZFP36L2, YTHDF1, DDX46, DNAJC9, PNKD, MEGF10, SCAP, FAM174A, CCDC172,
NBEAL2, ZNF594, GATM, FABP6, WDR19, ICA1L, RPL27A, ASH2L, ARMH4, COPE

Decreased expression (178):
SPAG1, LHFPL1, GLRA2, TONSL, ZNF443, SLC2A6, ALDH16A1, TNFAIP2, SYNGR3, TACR3, PAQR7, EFCAB7, ACSBG1, ITPRID2, ZNF580, USP20, PIGA, KIF25, NUDT13, FAM151B, GJA1, SEMA4A, DCUN1D3, CD55, SFT2D3,
DMGDH, SLC6A9, PLEKHG3, ZNF501, ANKRD24, CXXC5, NRTN, RNF166, TMC4, NOP9, DDX20, ATP8B4, FAM229B, TFPI2, CTRL, ZNF799, SIRT4, EFNA1, BGLAP, ZNF614, PLXNA1, LHCGR, ZCWPW2, SOAT1, CFAP144,
INO80B, KCNQ1, PPP4R3B, TSPOAP1, LDAF1, ENTREP2, PLPPR2, ELAPOR2, H2BC14, SPDYE10, C2orf92, PCDHGC3, ASIC1, DNAL4, RPL36A, NDUFS3, LIPE, SLC25A12, TAF6L, RAB11FIP5, CLIP2, TBL1X, ZNF630, S1PR3, TMEM200A,
MTMR10, NGRN, HNRNPA1L3, GCNT7, COX6A1, ITSN1, SPATA2, MFSD11, UBAP1L, NLRC4, NLRC5, GRINA, PWWP2B, ACOX3, GAL3ST4, FRZB, GBA2, DOC2B, CLK3, COQ4, OSCAR, CCDC184, FTCDNL1, PSMB8, COBLL1,
ADAM15, DYNC1I1, SKA2, SVOPL, CAMSAP1, NEIL1, GADD45G, OSBP2, TTC21B, IL3RA, SEC14L5, RAI1, SULT2B1, TAF1, ZNF619, REEP4, LRRC34, UBR7, USH2A, ALG10, PAPSS2, TMEM8B, NCOA6, SLFN5, STK32B,
ANKRD42, GMPPA, WDR86, LAT2, SLC9B2, CANX, FSTL5, ZNF823, FAM47E, DORIP1, ARID4B, PIP5K1B, TTC8, VCF2, SPOPL, PDK3, ATP6V1E1, MOSPD2, RFTN2, STK38, ASPSCR1, FCF1, BEND5, RBP2, ANG,
ZCWPW1, TNFSF11, ABHD11, MTNR1A, PAPPA2, RBBP4, WASL, TJP1, HIKESHI, CISD1, ERMP1, SEC14L1, NDUFB6, IGFBPL1, NOP53, DDX10, FOXRED2, ATP13A3, MPHOSPH9, CNTN1, TGOLN2, XXYLT1, SOWAHC, SH3BP5L, NPDC1,
CD2AP, EVC, PPP1R13B
